Genes Changed In iSPNs Of zQ175DN Vs WT PMID32681824
Mus musculus, Enrichr library HDSigDB Mouse 2021

Study: PMID:32681824
Set type: gene signatures collected for Huntington's disease research
Resource: https://www.hdinhd.org/

Genes (544):
Abi1, Abi2, Ablim1, Ablim2, Acap2, Actn2, Adam23, Adcy5, Adcy9, Adgrb1, Adgrb3, Adgrl3, Adora2a, Aff3, Agbl4, Ahi1, Akap6, Akap8l, Akap9, Alcam, Ank2, Ankrd11, Ankrd13a, Anks1b, Ano3,
Ano4, Ap2b1, Arel1, Arglu1, Arhgap10, Arhgap32, Arid3b, Arid5b, Arl15, Arpp19, Arpp21, Arsb, Asic2, Atf6, Atp1a3, Atp2a2, Atp2b1, Atp6v0b, Atp6v1h, Atxn1, Atxn10, Atxn7l1, Auts2, B3galt1, Bach2,
Baiap2, Baz2b, Bcl11a, Bcl11b, Bcl2, Bcr, Bicd1, Braf, Brinp1, Brinp3, Btaf1, C2cd5, Cacna1a, Cacna1c, Cacna1d, Cacna1e, Cacna2d3, Cacnb2, Cacng3, Cacng4, Camk1d, Camk2a, Camk2b, Camk4, Camkk2,
Camkv, Camta1, Cap1, Cap2, Cbx4, Ccdc88c, Ccnt2, Cdh10, Cdh11, Cdh12, Cdh18, Cdh8, Cdh9, Cdk14, Cdk17, Cdkl5, Celf1, Celf2, Celf3, Celf4, Celf5, Chn1, Chrm3, Chst11, Chsy3,
Ckb, Clvs1, Cnksr2, Cnr1, Cntn4, Cntn5, Cobl, Coro2b, Cpe, Cracdl, Crocc, Csmd2, Csmd3, Cttnbp2, Cx3cl1, Cyld, Dab1, Dach1, Dcc, Dclk1, Dgkb, Dgkg, Dgkh, Diaph2, Dip2b,
Dip2c, Dlc1, Dlg1, Dlg2, Dlg4, Dlgap2, Dmd, Dnajc1, Dnajc6, Dock4, Dok6, Dpp10, Dpy19l3, Drd2, Dscaml1, Dusp14, Dync1i1, Edil3, Elapor1, Elmo1, Elmod1, Eml5, Enah, Epb41l1, Epha7,
Erc2, Esrrg, Etnk1, Etv5, Exoc6b, Fam110b, Fam184b, Fgf14, Fnbp1l, Foxn3, Foxo1, Foxp1, Fras1, Frmd4a, Frmd4b, Frmd5, Frmd6, Fstl4, Fstl5, Fus, Gabra4, Gabrb2, Gabrd, Gabrg3, Galnt16,
Galnt17, Galnt18, Garem1, Garnl3, Gli3, Gmds, Gnal, Gnao1, Gnb5, Gng7, Gpc6, Gphn, Gpm6b, Gpr137c, Gpr149, Gpr158, Gpr63, Gpr88, Gprin3, Gria1, Gria2, Gria3, Grik2, Grik3, Grin2b,
Grip1, Grm1, Grm3, Grm5, Grm7, Grm8, Gsg1l, Gsk3b, Hcn1, Hecw2, Hivep2, Hivep3, Homer1, Hs3st5, Hs6st3, Hspa4, Htr2c, Htr4, Il1rapl1, Ildr2, Inf2, Iqgap2, Itga9, Itpka, Itpr1,
Jak2, Jarid2, Jcad, Jmjd1c, Kalrn, Kcnab1, Kcnd2, Kcnh1, Kcnh4, Kcnip2, Kcnip3, Kcnip4, Kcnk2, Kcnq5, Kctd1, Kctd16, Kctd17, Kdm3a, Kdm7a, Klf12, Klhl2, Ldlrad4, Lhfpl3, Lingo2, Lmo2,
Lmo7, Lpp, Lrrc1, Lrrc7, Lrrk2, Lrrtm4, Lsamp, Lzts3, Magi2, Maml3, Man2a1, Mapk4, Mark1, Mark2, Matk, Mbnl1, Mbnl2, Mbtd1, Mdga2, Meis1, Meis2, Mgat4c, Mgll, Mink1, Mlip,
Mllt3, Mmp16, mt-Atp6, mt-Co1, mt-Co3, Mtcl1, Myo5a, Myt1l, Naaladl2, Nap1l1, Nav2, Nbea, Nckap1, Ndfip2, Ndrg4, Nebl, Nedd4l, Negr1, Nell1, Nell2, Neto1, Neto2, Nexn, Ngef, Nhs,
Nin, Nlgn1, Nnat, Nova2, Npas2, Npas3, Nptn, Nr3c2, Nrg1, Nrg3, Nrxn1, Nrxn3, Ntm, Ntrk2, Ntrk3, Nxpe4, Olfm3, Onecut2, Osbp2, Osbpl8, Otud7a, P4ha1, Pak5, Pard3, Pcdh10,
Pcdh11x, Pcdh17, Pcdh7, Pcdh9, Pcmtd1, Pcp4, Pcsk2, Pde10a, Pde1b, Pde1c, Pde4a, Pde4b, Pde4d, Pde7b, Pde8b, Pdp1, Pdzd2, Peli1, Penk, Per1, Per2, Pfkfb3, Phactr1, Phf24, Pitpnc1,
Pja2, Plcb1, Pld5, Plk2, Plp1, Plppr4, Plxna4, Pmepa1, Pnisr, Polr2a, Pou6f2, Ppfia2, Ppp1r16b, Ppp1r1a, Ppp1r1b, Ppp1r9a, Ppp2r2a, Ppp2r3a, Ppp3ca, Ppp4r4, Prelid3a, Prickle1, Prickle2, Prkcb, Prkd1,
Psd3, Psip1, Ptchd4, Ptk2b, Ptpn5, Ptprd, Ptprn, R3hdm1, R3hdm2, Rab3c, Rabgap1l, Ralgapa2, Ralyl, Ranbp2, Rap1gap, Rarb, Rasal2, Rasgef1a, Rasgrp2, Rbfox1, Rbfox2, Rbfox3, Rbms3, Rcan2, Reln,
Rerg, Rgs17, Rgs20, Rgs7bp, Rgs9, Rhbdl3, Rhobtb2, Ric8b, Rimbp2, Ripor2, Rnf112, Rnf150, Robo1, Rock2, Ror1, Rps6ka5, Rptor, Rsrp1, Rtn3, Runx2, Rxrg, Ryr1, Ryr3, Samd5, Scaper,
Scmh1, Scn3a, Scn4b, Sec14l1, Sema6d, Setbp1, Sfmbt2, Sfpq, Sgcd, Sgip1, Sgk1, Sgk3, Sh3rf2, Shc3, Shisa9, Sik2, Sik3, Sipa1l1, Slc1a1, Slc22a23, Slc24a2, Slc25a25, Slc2a13, Slc35f1, Slc4a4,
Slc6a6, Slc8a3, Slit3, Slmap, Smad4, Smyd3, Snca, Snrpn, Sntb2, Sorbs1, Sorbs2, Sorcs2, Spock3, Spred1, Spred2, Sptan1, Sptbn1, Srgap1, Srgap3, Srpk1, Srrm2, Srrm3, Srrt, Srsf7, Ssbp4,
St6galnac5, Stk32a, Strn, Stxbp6, Svil, Svop, Sybu, Syn3, Syndig1, Syne1, Synpo2, Syp, Syt1, Syt6, Tacc1, Tbc1d8, Tcaf1, Tcf4, Tenm1, Tenm3, Tgfa, Thrb, Thsd7a, Tle4, Tlk1,
Tmem117, Tmem178b, Tmem191, Tnik, Tnr, Tnrc6b, Tpm1, Traip, Trank1, Trim9, Tspan7, Ttc3, Ttc8, Ttll11, Ttr, Ttyh1, Tusc3, Ube3a, Ubn2, Unc13c, Unc5c, Unc79, Upp2, Usp29, Ust,
Utrn, Vat1l, Vav3, Vcl, Vmp1, Vti1b, Wdfy3, Wipf3, Wwc1, Ypel2, Zc3h12c, Zdhhc14, Zdhhc20, Zeb1, Zfhx3, Zfyve28, Zmat4, Zmynd8, Znrf1
